CIZ1
Homo sapiens, CM4AI KOLF21J CRISPRi Gene Perturbation Atlas, Harmonizome

Up-regulated genes (220):
A3GALT2 ADH1B AGR3 AGXT2 AKAP11 ANKK1 ANKRD55 APOBEC1 APOL3 AR ARHGAP36 ARL13A ARMC5 ASB10 ASCL2 ASTL BCL2L15 BDKRB2 C10orf53 C11orf16 C7orf57 CAMK2A CCPG1 CD1C CD274
CD3E CD79A CDHR4 CEBPE CEBPZ CEP19 CFHR4 CFI CLEC1A CLRN1 COPS6 CPED1 CST1 CXCL13 DEPDC1B DHFR2 DMBX1 DMP1 DQX1 EPX ESM1 ETV7 F7 FAM240A FAM241A
FBXO15 FBXO22 FGF11 FGF22 FKBP6 FMR1NB FUT6 GABRA4 GARIN1A GATA4 GBA3 GCOM1 GCSAM GDI2 GJB5 GLYATL3 GOLGA8H GP1BB GPATCH2 GPR160 GRIN3A GSC2 GUCY1A1 H2AC1 HBG2
HCRTR1 HEPACAM HHATL HHEX HIGD2B HLA-A HLF HMGB3 HMGN4 HMX3 HSPE1 HTR6 IFT27 IGFL3 IHO1 IL2RA INSRR ITGA10 ITIH4 ITIH6 KCTD4 KIF13A KLRF1 LACTB LDAH
LDHB LMX1A LOC124903372 LRRC14 LRRC74A LVRN LY86 LYPD5 LYVE1 MAGEB3 MAJIN MAP2K5 MARCOL MCHR1 METRN MLANA MME MORC1 MRFAP1L2 MS4A3 MS4A4E MTCH1 MYBPHL MYH7B MYMK
MYO7B MYOM3 NDST4 NFYA NHLH1 NMUR1 NOXA1 NRAP NRN1 ODAPH OPRK1 OR2T11 OR52P1 PAX7 PCDH8 PCDHB11 PCDHGB2 PCYT1A PDE7B PLA1A PLN PMP2 POP5 PPBP PRG3
PRG4 PROKR1 PRR18 PRSS21 PRSS57 PTGDR2 PTP4A1 PXMP4 QNG1 RBM12 RD3 RGL4 RIN1 RNF168 RPAP3 RPL26 RTCB SCN10A SDHAF1 SELENOT SERPINB3 SGPP2 SHISA8 SIAH3 SLC22A16
SLC22A7 SLC25A31 SLC7A13 SLC9A2 SMIM35 SP5 SPATS2L SPDYE4 STMN1 SULT1B1 SUPT20HL1 SYK TAS1R1 TBC1D30 TBC1D3L TBX20 TCP11 TEX101 TF THEM6 TIGD1 TKTL1 TMEM17 TMEM175 TMEM176B
TMEM229A TMEM50A TMPRSS11A TMPRSS13 TNFAIP6 TPPP2 TPPP3 TPTE TREH TTBK1 UBQLNL VNN2 WDR48 WT1 YPEL4 ZC3H12D ZNF141 ZNF541 ZNF92 ZSWIM7
